Organism: Rattus norvegicus
Source: Enrichr library DrugMatrix
Set type: genes differentially expressed in rat or human cells and tissues after a compound
Resource: https://ntp.niehs.nih.gov/drugmatrix/

Up-regulated or higher (328):
Aasdhppt, Abcc2, Abhd14b, Abhd2, Acaa1b, Acsl1, Acsl5, Acsm2, Adi1, Adipor2, Adora3, Adtrp, Aif1, Akap6, Akr1c14, Aldh3a2, Amacr, Anp32a, Aox1, Apoa1, Apoa2, Apoa5, Apoc1, Araf, Arf4,
Arf5, Asxl1, Tat, Atp5mc2, Atp5pb, Atp5po, Avpr1a, Banf1, Bckdhb, Bgn, C1h19orf12, C1qa, C1qb, C1qc, C1s, C4bpa, C4bpb, C9, Ca3, Ca5a, Calm2, Calm3, Canx, Capn15, Cavin3,
Cbr4, Ccl6, Ccs, Cd1d1, Cd302, Cd36, Cd63, Cdc42, Cdo1, Cela1, Ces1c, CES5, Cfi, Cideb, Clcn1, Clec4f, Clu, Comt, Copb2, Coq3, Cox5a, Cox7a2l, Cox7b, Cpq, Cpt1a,
Crem, Csad, Csrp1, Cth, Ctla2a, Ctsc, Ctsl, Ctss, Cxcl12, Cyp2a2, Cyp2c11, Cyp2c22, Cyp2c6, Cyp51, Dapk1, Ddc, Ddx24, Decr1, Dmgdh, Dpys, Dram2, Dstn, Dusp2, Dusp7, Ebp,
Ebpl, Echs1, Eci3, Ehhadh, Emc3, Enpp2, Ephx1, Faap24, Fabp1, Fads1, Fads2, Fah, Fbp1, Fcgrt, Fgb, Fh, Fkbp1a, Fmo5, Foxa3, Gc, Gckr, Gfm1, Ghdc, Gjb1, Glod5,
Gls2, Glul, Gnpnat1, Got2, Grpel1, Gstm1, Gsta3, Gstt3, Gucy1b2, Gusb, Hacd2, Hadh, Hal, Hand1, Havcr1, Hibadh, Hmga2, Hmgb2, Hmgcs1, Hmgn1, Hnrnpa1, Hnrnpf, Hoga1, Hp, Hpn, Hprt1,
Hsbp1, Hsd17b2, Hsd17b6, Hsd3b7, Hspe1, Iah1, Icam1, Id2, Id3, Idh3g, Il1rap, Isoc2b, Itih4, Jup, Kcna2, Khk, Kmt2b, Kynu, Lamp2, Lcat, Ldha, Lgals3bp, Lhpp, Lias, LOC100910973,
LOC120101643, LOC498277, Lsr, Maf, Mat1a, Mgat3, Mgst1, Mmp2, Mpc1, Mpst, Mrpl11, Mrpl9, Mrps12, Msmo1, Mtch2, Nae1, Napa, Naxe, Ndufb10, Ndufs7, Nedd8, Nit2, Nlgn2, Nlrp6, Nme1,
Npc2, Npm1, Nptxr, Nrep, Nsdhl, Nt5e, Otc, P2ry2, Pabir1, Papss1, Parl, Pbld1, Pccb, Pck1, Pdcd6ip, Pdia4, Pdk2, Pecr, Perp, Pfdn1, Pgk1, Pgm1, Pgrmc1, Pgrmc2, Pkd2,
Pld2, Plg, Plpp3, Plrg1, Pnrc1, Pon1, Popdc2, Ppp1cc, Ppp2r1b, Prdx2, Prdx4, Prodh2, Prph, Psma1, Psma2, Psmb10, Psmg1, Pttg1ip, Puf60, Rab11b, Rab38, Rab5if, Ran, Ranbp1, Rarres2,
Rbp1, Rcl1, Rdh11, RGD1565889, Rhoa, Rida, Rnase4, Rnaset2, Rnf181, Rnf5, Rnh1, Rnls, Rpl10a, Rps10, Rpsa, RT1-Da, Rtl8a, Rxrg, S100a16, S100b, Sccpdh, Scn4a, Sds, Sec11a, Selenof,
Selenop, Selenow, Serpina3m, Sert1, Sesn1, Slc10a1, Slc19a2, Slc22a7, Slc25a20, Slc25a3, Slc27a2, Slc38a3, Smim7, Snrnp25, Snrpel1, Snw1, Sod1, Spp2, Srd5a1, Srsf5, St3gal6, Sub1, Suclg1, SULT1C1, Sult1e1,
Sult2a1, Suox, Swi5, Tacr1, Tbce, Tfg, Timm10, Timm23, Tm4sf4, Tmbim6, Tmem176a, Tmem256, Tmem53, Tnf, Tnfrsf9, Tram1, Tsc22d1, Ttc1, Ube2b, Ugt2b15, Unc5a, Upb1, Usp18, Usp5, Vps29,
Vps51, Zfp36l1

Down-regulated or lower (272):
Arl8b, Acadm, Azgp1, Atp5f1a, Hspa5, Pcbp1, Lyplal1, Tgm2, Serping1, Atp6v1a, Cyb5a, Abcb11, Cyp2e1, UGT1A6, Pklr, Txn1, Mrfap1, C2, Pex5, Mtarc2, Baat, Acp2, Cops9, Atp5f1c, Psmb4,
Il6r, Nr1h4, Nupr1, Adh1c, Acy1, Pxmp4, Rnf10, Atp6ap2, Asic3, Serpina10, Ftcd, HSD3B, Nme2, Cyp3a18, Fasn, Rpl39, Trak1, Esd, Sptbn1, Ei24, Prr14l, Itih3, Ugdh, Cpn1, Stard7,
Cops4, G0s2, Churc1, Sulf2, RGD1565157, Pxmp2, Map4k3, Rps15, Ndufb7, Ibsp, Gbe1, Ttn, Osgin1, Col18a1, Vkorc1, Slc38a2, Clp1, Apcs, Tardbp, Rps8, LOC120102456, Notch2, Mrps33, Grhpr, Pnp,
Sts, Pcca, Diaph1, Tln2, Vdac3, Nqo1, Alb, Dlc1, Cdc50a, Abcc6, Irak1, C3, Slc25a30, C1qbp, Gclm, Stac3, Bzw1, Rnf130, Ahcy, Irf2bpl, Fbxo9, Gars1, Pdia3, Memo1, Acly,
Ivns1abp, Immt, Mst1, Ctsh, Cmtr1, As3mt, Naa60, Cmbl, Nr0b2, Eef1b2, Psme4, Cdh1, Pigr, Pacc1, Wbp1l, Furin, Cbs, Sult1a1, HIAT1, Rmnd5a, Chchd3, Lamp1, Ppp1r3c, Uqcrc2, Spcs3,
Acsl4, Fabp7, Cdipt, Hao2, Scp2, Xpo7, Tubb4b, Tgoln2, Urah, Mtarc1, Tmed9, Pah, Rps19, Dusp3, Gclc, Cyp4f6, Smpd1, Tmem97, Sar1b, Creg1, Dus1l, Nudt4, Nsun2, Map2k5, Rdh16,
Os9, Fbxw5, Vegfa, C18h18orf32, Mtus1, Rps20, Serp1, Babam2, Rpl32, RGD1564906, Akr1d1, Cd14, Hikeshi, Cul3, Sypl1, Psmd2, Ece1, Zc3h15-ps3, Ugp2, Akr1a1, Mogs, Usp38, Dgat2, Cpb2, Prkd3,
Tsku, Gsta2, Nomo1, Tmem205, Osbpl9, Isca2, Ndufb8, Rbis, Cdv3l1, Rps17, Itpa, Sqor, Amfr, Nrbp2, Nnt, Tmem150a, Wfdc2, Syvn1, Fetub, Ubl3, Nfib, Slpi, Emc10, Prelid1, Ppa1,
Tcp1, Serpina3n, Cd74, Arap1, Cltc, Ttc13, Hspa8, Eif5, Shmt2, Lman1, Tmcc2, Atp5mc1, Herpud1, Rad23b, Psmd4, Hnrnpk, Nit1, Fam120a, Bkgd, Vtn, Acaa2, Rps11, Stard10, Lrp1, Bola1,
Fam91a1, F5, Ammecr1l, Pon2, Exosc5, Tmed7, Adss2, Gcgr, Serpind1, Zfand6, Rnf19a, Cyp3a23-3a1, Sdhb, C13h1orf115, Sumo3, Cyp1a2, Psmb3, Eif4g2, Ubqln1, Ola1, Dpagt1, Mif, Dhtkd1, Hnrnpm, Mbl1,
Creld2, Uqcrh, Stt3b, Mtmr4, Ndufa5, Pawr, Insig2, Pfkfb1, Cisd1, Tent4b, Rps6, Tpt1, Gck, Msrb1, Cfap20, Mrpl16, Nfe2l2, G3bp2, Rpl23, Copa, Manf, Hrg

Set: 2378-Tetrachlorodibenzo-P-Dioxin-0.02 mg/kg in CMC-Rat-Liver-1d
